Organism: Homo sapiens
Source: Enrichr library LINCS L1000 Chem Pert
Set type: genes differentially expressed after treatment with a drug or compound
Resource: https://clue.io/

Up-regulated or higher (54):
- PHGDH (phosphoglycerate dehydrogenase)
- NREP (neuronal regeneration related protein)
- LOXL1 (lysyl oxidase like 1)
- SLC27A3 (solute carrier family 27 member 3)
- NPEPL1 (aminopeptidase like 1)
- ASRGL1 (asparaginase and isoaspartyl peptidase 1)
- TMT1A (thiol methyltransferase 1A)
- AKAP9 (A-kinase anchoring protein 9)
- HNF4G (hepatocyte nuclear factor 4 gamma)
- ATG4B (autophagy related 4B cysteine peptidase)
- GPR107 (G protein-coupled receptor 107)
- ALDH1A3 (aldehyde dehydrogenase 1 family member A3)
- AK2 (adenylate kinase 2)
- BSPRY (B-box and SPRY domain containing)
- ADH5 (alcohol dehydrogenase 5 (class III), chi polypeptide)
- CCND1 (cyclin D1)
- MELK (maternal embryonic leucine zipper kinase)
- MTMR8 (myotubularin related protein 8)
- FOXC2 (forkhead box C2)
- SLC26A1 (solute carrier family 26 member 1)
- ZKSCAN5 (zinc finger with KRAB and SCAN domains 5)
- UBE3B (ubiquitin protein ligase E3B)
- HSP90B1 (heat shock protein 90 beta family member 1)
- HADHA (hydroxyacyl-CoA dehydrogenase trifunctional multienzyme complex subunit alpha)
- LAMB4 (laminin subunit beta 4)
- AP2S1 (adaptor related protein complex 2 subunit sigma 1)
- HOMER2 (homer scaffold protein 2)
- OPRM1 (opioid receptor mu 1)
- BTD (biotinidase)
- ERG (ETS transcription factor ERG)
- HSPH1 (heat shock protein family H (Hsp110) member 1)
- KHSRP (KH-type splicing regulatory protein)
- IGHM (immunoglobulin heavy constant mu)
- EP300 (EP300 lysine acetyltransferase)
- ZNF586 (zinc finger protein 586)
- UBE2C (ubiquitin conjugating enzyme E2 C)
- REEP4 (receptor accessory protein 4)
- CCL25 (C-C motif chemokine ligand 25)
- SMC1A (structural maintenance of chromosomes 1A)
- STIMATE (STIM activating enhancer)
- LAP3 (leucine aminopeptidase 3)
- NR4A3 (nuclear receptor subfamily 4 group A member 3)
- DICER1 (dicer 1, ribonuclease III)
- ISG20L2 (interferon stimulated exonuclease gene 20 like 2)
- HSPG2 (heparan sulfate proteoglycan 2)
- DSG2 (desmoglein 2)
- ATP6V1E1 (ATPase H+ transporting V1 subunit E1)
- RITA1 (RBPJ interacting and tubulin associated 1)
- DDX28 (DEAD-box helicase 28)
- HEMK1 (HemK methyltransferase 1, mitochondrial release factors N(5)-glutamine)
- CILP (cartilage intermediate layer protein)
- PTK2B (protein tyrosine kinase 2 beta)
- ERLIN1 (ER lipid raft associated 1)
- POLD4 (DNA polymerase delta 4, accessory subunit)

Down-regulated or lower (34):
- NUS1P3 (NUS1 pseudogene 3)
- ARHGAP25 (Rho GTPase activating protein 25)
- ZYX (zyxin)
- CACNA1I (calcium voltage-gated channel subunit alpha1 I)
- FDFT1 (farnesyl-diphosphate farnesyltransferase 1)
- LINC01565 (long independently transcribed non-coding RNA 1565)
- CCDC15 (coiled-coil domain containing 15)
- ZRSR2 (zinc finger CCCH-type, RNA binding motif and serine/arginine rich 2)
- BABAM2 (BRISC and BRCA1 A complex member 2)
- PCM1 (pericentriolar material 1)
- ZNF79 (zinc finger protein 79)
- ZNHIT2 (zinc finger HIT-type containing 2)
- ZNHIT6 (zinc finger HIT-type containing 6)
- CTTN (cortactin)
- CES3 (carboxylesterase 3)
- ZSCAN12 (zinc finger and SCAN domain containing 12)
- ACTB (actin beta)
- ZNHIT3 (zinc finger HIT-type containing 3)
- RECK (reversion inducing cysteine rich protein with kazal motifs)
- STAT5B (signal transducer and activator of transcription 5B)
- ZNF783 (zinc finger protein 783)
- CEP85 (centrosomal protein 85)
- ZSCAN16 (zinc finger and SCAN domain containing 16)
- MTCL1 (microtubule crosslinking factor 1)
- BAHCC1 (BAH domain and coiled-coil containing 1)
- BHLHE40 (basic helix-loop-helix family member e40)
- ZPBP (zona pellucida binding protein)
- DUSP3 (dual specificity phosphatase 3)
- ZZEF1 (zinc finger ZZ-type and EF-hand domain containing 1)
- ACSBG1 (acyl-CoA synthetase bubblegum family member 1)
- RAC2 (Rac family small GTPase 2)
- CLN3 (CLN3 lysosomal/endosomal transmembrane protein, battenin)
- ZNF787 (zinc finger protein 787)
- DAXX (death domain associated protein)

Gene list: CPC008 PC3 6H-ncgc00182393-01-10.0
